Organism: Homo sapiens
Source: ChEA3 benchmark signatures
Content: genes that go down after a single transcription factor is knocked out, knocked down or overexpressed (GEO study)

Genes (349):
AARS1, ABCE1, ABRACL, ADSL, ALDOA, AMZ2, ANP32E, ANXA1, ANXA3, APEX1, ASNS, ATF4, ATP1B1, ATP5F1C, AZIN1, BAMBI, BCAT1, BOLA3, C1QBP, CASP3, CAV1, CCN1, CCNB1, CCNB1IP1, CCNC,
CCND2, CCT2, CCT3, CCT6A, CCT7, CD81, CDK2AP1, CDK4, CDKN3, CEBPB, CENPW, CHCHD3, CIAO2A, CLDN6, CNIH1, CNN3, COA6, COX5A, COX7A2, COXFA4, CRIPTO3, CRYZ, CSE1L, CSRP2, CTBP2,
CYC1, CYCS, CYP26A1, CYTOR, DACT1, DAZAP1, DDIT4, DDX18, DDX21, DDX39A, DDX39B, DEK, DIAPH2, DNAJA1, DNAJB11, DPM1, DUT, EBPL, EDNRB, EEF1B2, EEF1D, EIF1AX, EIF2A, EIF2S2, EIF3CL,
EIF3E, EIF3H, EIF3M, EIF4A3, EIF4EBP1, EIF4H, EIF6, EMG1, ENOPH1, ERH, EXOSC8, EZR, FABP5, FAR2P2, FAU, FBL, FGF13, FSTL1, FTL, FXYD5, GAL, GARS1, GAS5, GCSHP5, GDF3,
GGCT, GINS1, GMNN, GNG10, GNL3, GOT2, GPX1, GPX4, GPX8, GSTO1, GTF3C6, H4C3, HEBP2, HERPUD1, HINT1, HK1, HLA-DPB2, HMGA1, HMGB1, HNRNPH1, HSP90AA1, HSP90B1, HSPA1A, HSPA2, HSPA5,
HSPA9, HSPE1, HSPH1, IARS1, ID1, ID3, IDH1, IER2, IFITM1, IFITM2, IFITM3, IMPDH2, IPO7, IRF2BPL, ISCU, ITGB1, ITM2B, JTB, KARS1, L1TD1, LAMTOR1, LAPTM4A, LBR, LDHA, LIN28B,
LMNB1, LSM6, LSM7, MAD2L1, MAK16, MAL2, MANF, MAPK6, MARS1, MAT2B, MCM2, MCM7, MEG8, MEST, MGST1, MIF, MMADHC, MRFAP1, MRPL15, MRPL3, MRPL32, MRPS24, MRPS30, MRPS35, MT1E,
MT1F, MT1G, MT1H, MT1HL1, MT1X, MT2A, MTHFD2, NANOG, NAP1L1, NAP1L3, NARS1, NDUFA1, NDUFS5, NET1, NHP2, NIFK, NLRP2, NMRK2, NOP10, NOP56, NOP58, NPM1, NPPB, NTS, NUCKS1,
NUDT15, NUP35, NUP37, OAT, OCIAD2, ODC1, OIP5, OSTC, PAICS, PARK7, PARP1, PCNA, PCSK9, PDHB, PDLIM1, PEA15, PEBP1, PEG3, PHB2, PHGDH, PNP, POLR2G, POP5, POP7, PPA1,
PPIB, PPIL1, PRDX4, PRDX6, PSAT1, PSMA1, PSMA6, PSMB3, PSMC1, PSMD14, PSMG1, PSMG2, PTDSS1, PTPRZ1, PTTG1, RAB13, RAB34, RAD51AP1, RAI14, RAN, RASSF3, RCC2, RCN2, REXO2, RFLNB,
RPA3, RPL13AP6, RPL22L1, RPL26, RPL27, RPL29, RPL32, RPL35, RPL35A, RPL36, RPL36A, RPL7A, RPL8, RPLP0P6, RPLP1, RPS25, RPS27L, RRAS2, RRM2, RRS1, RSL24D1, SEPHS1, SERF1A, SETP4, SFRP2,
SHLD2, SHMT2, SKP1, SLC1A5, SLC25A6, SLC38A2, SLC39A10, SLC3A2, SLC7A3, SLC7A5, SLIRP, SMIM26, SMS, SNHG1, SNHG17, SNHG6, SNHG8, SNRPB2, SNRPD1, SNRPD2, SNRPD3, SNRPE, SNRPG, SOCS2, SOD1,
SPP1, SSB, SUCLA2, TALDO1, TARS1, TES, TIMM21, TIMMDC1, TKT, TMEM126A, TMEM97, TMX1, TOMM5, TOMM6, TOMM7, TPM1, TPRKB, TRIAP1, TRIM22, TRMT112, TUBB2A, TUBB2B, TUBB3, TUBB6, TXN,
TXNDC5, TYW3, UBA2, UBE2C, UCHL1, UCHL3, UPP1, UQCRFS1, UQCRH, VCL, VDAC2, VHRT, VSNL1, WDR12, WEE1, XPOT, YBX3, YWHAE, YWHAG, ZC3H15, ZFP42, ZIC3, ZNF593, ZWINT

Experiment: SOX7 OE HUMAN GSE10809 CREEDSID GENE 150 DOWN
